# CPC018 A549 6H-wortmannin-10.0

Organism: Homo sapiens
Source: Enrichr library LINCS L1000 Chem Pert
Set type: genes differentially expressed after treatment with a drug or compound
Resource: https://clue.io/

Up-regulated or higher (67):
- ABI2 (abl interactor 2)
- ACO2 (aconitase 2)
- ACTG1 (actin gamma 1)
- AGK (acylglycerol kinase)
- ALDH2 (aldehyde dehydrogenase 2 family member)
- ARHGDIA (Rho GDP dissociation inhibitor alpha)
- ARID1A (AT-rich interaction domain 1A)
- ART1 (ADP-ribosyltransferase 1)
- ASGR2 (asialoglycoprotein receptor 2)
- ATP2B1 (ATPase plasma membrane Ca2+ transporting 1)
- BCAS3 (BCAS3 microtubule associated cell migration factor)
- BRCA2 (BRCA2 DNA repair associated)
- C11orf71 (chromosome 11 open reading frame 71)
- C2orf72 (chromosome 2 open reading frame 72)
- CACNG5 (calcium voltage-gated channel auxiliary subunit gamma 5)
- CACTIN (cactin, spliceosome C complex subunit)
- CAPRIN1 (cell cycle associated protein 1)
- CBLL1 (Cbl proto-oncogene like 1)
- CCDC59 (coiled-coil domain containing 59)
- CCNC (cyclin C)
- CCR9 (C-C motif chemokine receptor 9)
- CD33 (CD33 molecule)
- CHML (CHM like Rab escort protein)
- CHRNG (cholinergic receptor nicotinic gamma subunit)
- CLASP2 (cytoplasmic linker associated protein 2)
- CPT1A (carnitine palmitoyltransferase 1A)
- DBI (diazepam binding inhibitor, acyl-CoA binding protein)
- DCTD (dCMP deaminase)
- DHRS12 (dehydrogenase/reductase 12)
- DHRS7 (dehydrogenase/reductase 7)
- ELP4 (elongator acetyltransferase complex subunit 4)
- FAM182B (family with sequence similarity 182 member B)
- FFAR2 (free fatty acid receptor 2)
- FRS2 (fibroblast growth factor receptor substrate 2)
- FZD1 (frizzled class receptor 1)
- GBX2 (gastrulation brain homeobox 2)
- GET3 (guided entry of tail-anchored proteins factor 3, ATPase)
- H2BC21 (H2B clustered histone 21)
- HMX1 (H6 family homeobox 1)
- IDH2 (isocitrate dehydrogenase (NADP(+)) 2)
- IFT122 (intraflagellar transport 122)
- ILK (integrin linked kinase)
- KCNK10 (potassium two pore domain channel subfamily K member 10)
- KDELR2 (KDEL endoplasmic reticulum protein retention receptor 2)
- KIAA0753 (KIAA0753)
- KIF2C (kinesin family member 2C)
- LGI1 (leucine rich glioma inactivated 1)
- MOCS2 (molybdenum cofactor synthesis 2)
- MPC2 (mitochondrial pyruvate carrier 2)
- NOS3 (nitric oxide synthase 3)
- NTRK2 (neurotrophic receptor tyrosine kinase 2)
- POU5F1P4 (POU class 5 homeobox 1 pseudogene 4)
- PRCP (prolylcarboxypeptidase)
- PROS1 (protein S)
- PTK2B (protein tyrosine kinase 2 beta)
- PTN (pleiotrophin)
- RAB3GAP2 (RAB3 GTPase activating non-catalytic protein subunit 2)
- RAP1GAP (RAP1 GTPase activating protein)
- RBM6 (RNA binding motif protein 6)
- STAT1 (signal transducer and activator of transcription 1)
- SYK (spleen associated tyrosine kinase)
- SYNRG (synergin gamma)
- TAF4 (TATA-box binding protein associated factor 4)
- TAOK1 (TAO kinase 1)
- TBC1D1 (TBC1 domain family member 1)
- TIPARP (TCDD inducible poly(ADP-ribose) polymerase)
- TRIM13 (tripartite motif containing 13)

Down-regulated or lower (43):
- ABCC3 (ATP binding cassette subfamily C member 3)
- AKAP13 (A-kinase anchoring protein 13)
- ALOX12 (arachidonate 12-lipoxygenase, 12S type)
- ALOX12B (arachidonate 12-lipoxygenase, 12R type)
- APBB2 (amyloid beta precursor protein binding family B member 2)
- ARHGAP25 (Rho GTPase activating protein 25)
- ARMC9 (armadillo repeat containing 9)
- ATP8B2 (ATPase phospholipid transporting 8B2)
- AURKA (aurora kinase A)
- BCAT1 (branched chain amino acid transaminase 1)
- BCL6 (BCL6 transcription repressor)
- BMP1 (bone morphogenetic protein 1)
- CACNG2 (calcium voltage-gated channel auxiliary subunit gamma 2)
- CDX1 (caudal type homeobox 1)
- CFLAR (CASP8 and FADD like apoptosis regulator)
- COBLL1 (cordon-bleu WH2 repeat protein like 1)
- COLGALT2 (collagen beta(1-O)galactosyltransferase 2)
- CREBBP (CREB binding lysine acetyltransferase)
- CSGALNACT2 (chondroitin sulfate N-acetylgalactosaminyltransferase 2)
- DICER1 (dicer 1, ribonuclease III)
- DTNA (dystrobrevin alpha)
- DUSP4 (dual specificity phosphatase 4)
- EED (embryonic ectoderm development)
- FAM120A (family with sequence similarity 120 member A)
- FBXO9 (F-box protein 9)
- FGA (fibrinogen alpha chain)
- FLAD1 (flavin adenine dinucleotide synthetase 1)
- GABRE (gamma-aminobutyric acid type A receptor subunit epsilon)
- GARS1 (glycyl-tRNA synthetase 1)
- GMIP (GEM interacting protein)
- INSIG1 (insulin induced gene 1)
- ITGB4 (integrin subunit beta 4)
- JMJD7 (jumonji domain containing 7)
- KCND3 (potassium voltage-gated channel subfamily D member 3)
- LINC01565 (long independently transcribed non-coding RNA 1565)
- METTL4 (methyltransferase 4, N6-adenosine)
- MICALL1 (MICAL like 1)
- MPP3 (MAGUK p55 scaffold protein 3)
- MSX1 (msh homeobox 1)
- PTPRC (protein tyrosine phosphatase receptor type C)
- RPAP1 (RNA polymerase II associated protein 1)
- TIMELESS (timeless circadian regulator)
- TNIP1 (TNFAIP3 interacting protein 1)
